FCHO1
Homo sapiens, CM4AI KOLF21J CRISPRi Gene Perturbation Atlas, Harmonizome

Up-regulated genes (248):
SLC11A1, VSX1, TMC3, SIX1, ADAM18, HBB, HBA1, RASA4, STRIT1, DNAJC12, BATF2, AIPL1, BIN2, LHX2, MST1R, TPSD1, CHRND, ERVFRD-1, SHC4, TYR, DCST1, IL36R, FKBP1C, KLC2, DIABLO,
C19orf67, RASD1, GPR179, THAP8, SIGLEC15, POU3F3, STAB1, DIAPH2, TMPRSS11D, GP5, CNDP1, GPBAR1, TSLP, LDLRAD2, ALLC, MLC1, FOXL2NB, EVI5L, G0S2, ADGRA2, WFDC9, PKP1, SCRT1, WEE2, ALPK2,
PLP1, GHSR, CRTAM, SGIP1, KCNB1, RNF208, SPMIP10, THBD, TMEM233, SENP2, RUNX3, GOLGA8R, CCR6, BDKRB2, RRBP1, MZB1, KYNU, TM4SF5, EMCN, FBXO15, RS1, REP15, OR11H4, TINAG, COL6A5,
PHKA2, TTC21B, SLFN12L, SAMD10, JCHAIN, RERGL, LRRC46, SPAG11A, SEPTIN11, NOVA2, MMP12, MAP3K21, CCDC154, TRPM5, GPALPP1, LAMB3, FETUB, RNF224, FAM186B, RAD51AP2, PEX12, CATSPERT, WFDC13, LYNX1, ABCA12,
VTCN1, MYO5A, RSPO3, TRIM7, SAXO4, PTPN7, SSTR5, P2RY13, PPP2R2D, RXFP2, DSG1, VPS13A, LRRC73, ZNF213, MMP13, ZNF892, TMEM231, CASQ1, CRYGN, SGCG, ZNF665, SLC22A15, LCT, IL10RA, OR4D1,
OR2L8, SLC45A2, PLVAP, OR2T8, SCML4, GALR2, FGF16, HPRT1, PLIN3, FAM133A, SNUPN, CPSF4, SLC51B, TMEM121, BTNL8, FBXW2, RGL4, SPINK6, NHERF4, MBOAT4, MTERF4, PRTN3, LORICRIN, ADAMTSL2, IGIP,
LOC124903372, GOLGA8T, S100Z, KHSRP, FAM237A, FPR2, KLHL31, MAB21L1, TCF21, SHD, ERVV-1, NHLH1, ASB15, SPMIP11, CD69, TRIM10, PTPRM, CNTN6, ADPGK, NCCRP1, PTGFR, RIBC1, LOC124904942, GOLGA6A, DOCK7,
SERTM2, KLF1, KCNJ9, FMO2, DEFB135, EED, WFDC1, GUK1, TRIM50, DNMT3A, CEP152, THSD8, PSAPL1, SLC35G5, RORC, ZAR1, SIM2, DHDH, RNF43, C10orf90, DCUN1D2, ZNF639, CDHR5, TM4SF19, SHCBP1L,
ST6GALNAC2, BTBD17, SLC30A6, MROH5, ZNF536, ADAM20, APOL1, SLC35G6, TEFM, VWA7, CCDC163, FBXL7, BTC, H2BC3, SLC6A17, RP2, SPATA31G1, LDHAL6A, SPATA22, MYL10, NOTCH2NLR, TAF7, RTBDN, IZUMO4, NT5E,
TRIM15, ERCC6L2, SLC38A3, LRRC28, C11orf42, ZNF541, ANKS6, ZNF594, FAM209B, CTAGE4, MAP1LC3C, CHRDL2, LDB3, PGM5, ANKRD62, AMHR2, LRRC72, AKAIN1, LYL1, LYPD5, MFAP4, ARHGAP30, ACE2
